Gene list: AE-78-XJ76_0.1uM
Species: Homo sapiens
Database: Harmonizome dataset NIBR DRUG-seq U2OS MoA Box Gene Expression Profiles
Description: Dose=0.1uM, 3-(3-Amino-2-methylphenyl)-1-(trans-4-hydroxycyclohexyl)-6-methyl-1H-indole-5-carbonitrile, KDM1A/B targeting KDM1A (Novartis, 130201615)
Link: https://pubchem.ncbi.nlm.nih.gov/compound/130201615
Set type: drug perturbation
Association: gene-drug perturbation associations by differential expression of gene following drug perturbation
Measurement: gene expression by RNA-seq

Increased expression (8):
- UQCR10 (ubiquinol-cytochrome c reductase, complex III subunit X)
- MYL2 (myosin light chain 2)
- WDR13 (WD repeat domain 13)
- MYL6 (myosin light chain 6)
- RNF181 (ring finger protein 181)
- CRYAB (crystallin alpha B)
- RPL11 (ribosomal protein L11)
- SPCS1 (signal peptidase complex subunit 1)
